Gene set: AM-24
Species: Homo sapiens
Database: Enrichr library LINCS L1000 Chem Pert Consensus Sigs
Set type: genes differentially expressed after treatment with a drug or compound
Resource: https://maayanlab.cloud/sigcom-lincs/#/Download

Up-regulated or higher (245):
ALOX5AP, CCNA2, CD69, S100A9, FN1, KLK3, DHFR, PRTN3, SVIL, ESRP1, CTPS1, CLC, AOC3, CAMP, POLR2J2, CDS1, GUCY1B1, B4GALT5, NKX3-1, HSD17B6, PSRC1, ABHD2, PAGE4, CASP10, EIF4G1,
AMACR, COBLL1, PCLAF, KDM5D, CHMP3, SV2A, ITGA8, RGS17, IL2RG, PLN, COL4A3, CDC7, RAB11FIP2, AZU1, TYMS, MSMB, ATP2B4, CTSZ, FBXW2, ELANE, WASL, FERMT1, SMAGP, NME4, ID4,
GLRX5, RPL26L1, SYNE1, KRT6A, RAB25, MRPS16, DEFA4, CDK1, CKS2, CDC42EP3, CTSG, PILRB, KRT19, MGP, PDGFC, DUSP5, TMPRSS11E, PRG2, MAOA, TMEM106C, SRC, TCTA, SORT1, PGGHG, ODC1,
SCN3A, KCNAB1, RNF125, KRT13, MMP8, PPP1R13B, ENC1, COG7, NUSAP1, DNTT, SORBS1, CD48, HLA-DQA1, TCEAL1, ACTN1, RNF128, DNAJC9, PTTG1, VPS13A, CST7, ITGA4, SLC25A14, BGN, WT1, EPX,
ITGAM, SLC37A4, TPM4, ZWINT, CHIT1, QPCT, MMP7, HES1, CPE, RGS1, C7, LEF1, IGLL1, TACSTD2, TBL1X, LST1, KLK2, DEPP1, GUCY1A1, RHOB, GALNT12, NPR3, RDH11, ALDH3A2, YME1L1,
GNA15, CNOT6, BEX1, ENG, SELL, CEACAM8, SLC2A3, PPFIBP1, ALDH5A1, TSPAN12, PRKCH, JAG1, TRRAP, MPZL2, CASD1, NPIPB3, CEACAM6, SCD, PPFIA4, TARBP1, RADX, LAMB1, HACD1, AKAP12, LTA4H,
CS, CHI3L1, FHL1, GALNT7, RPS4Y1, RAD23B, KIF11, MXRA7, S100P, CSTA, TUG1, S100A8, S100A7, MPO, CDC42, RAB2A, ACTR2, TGM2, GRK2, LCN2, SULF1, CLDN4, LRRC37A3, FIS1, BPI,
THAP12, CD58, CRISP3, MS4A3, NPY, GPX3, ERG, SFTPA2, CENPE, SORBS2, AKAP9, CSGALNACT1, ARPC1A, MICALL1, SOCS2, SLC15A2, CD52, RNASE2, LPAR6, RACGAP1, C1QA, FRMD4B, HLA-DPA1, BCL11A, LCP2,
CPA3, STK10, CPVL, GALNT14, UBE2C, E2F2, CRYBG1, CHD7, HTRA1, GIMAP4, PSMF1, KHNYN, MINPP1, PRPF4, TARP, NID2, TSPAN5, AP1S1, GPATCH8, COL2A1, PTBP3, CIAO3, HSPA8, RAD51C, LAPTM4B,
NCAPD3, NDRG1, AEBP1, AMOTL2, TNFAIP3, PCP4, RRS1, CTNND1, ADAM22, RNASE3, IDH1, EIF1AY, NOTCH1, CYB5A, NDFIP1, LGALS2, PTK2B, RRM2, FCER1A, TSPAN7

Down-regulated or lower (247):
AACS, ABHD3, ACSBG1, ADAMTS5, AKR1C3, ALB, ALCAM, ALDH2, ALDOB, ALPL, AMDHD2, ANO1, ANPEP, ANXA5, APBB2, ARHGEF40, ARMCX2, ASS1, BBOX1, BST2, BTG2, CA2, CAPN6, CD36, CD40,
CD55, CDC20, CDKN1A, CDKN1C, CEBPB, CHN1, CIB1, CLTB, CNDP2, COL15A1, CRABP1, CRK, CX3CL1, CXCL12, CXCL14, CXCL5, CXCL6, CYB5R2, CYBA, DAXX, DHRS9, DLK1, DNAJB6, DNMT3A, DRC9,
DST, ECI2, EDN3, EDNRB, EEF1A2, EEIG1, EGR3, ENPP2, EPHX1, ETNPPL, EVA1B, FA2H, FABP4, FADS3, FBXL12, FBXO2, FDXR, FGF1, FGF2, FGFR1, GABRP, GAS1, GMDS, GPC3, GPM6B,
GPR137B, GPRC5B, GPX7, GRAMD2B, GREM1, GSTA1, HAT1, HEPH, HIP1R, HNMT, HOXC6, HSD17B2, HSPA2, HSPH1, IDE, IFI27, IFIT1, IFIT3, IGFBP4, IL17RB, IRS1, ISG15, ISG20, ISLR, IST1,
ITGB4, ITIH5, KCNJ2, KLF4, KRT7, LAMA3, LAMB3, LAMC2, LAP3, LEFTY1, LEPROT, LGALS1, LGALS4, LHFPL2, LMCD1, LMO2, LOXL2, LYN, MAB21L2, MAFB, MAFG, MCOLN1, MFAP2, MGLL, MKNK2,
MMP10, MMP3, MPDZ, MS4A1, MSX1, MT1E, MT1F, MT1G, MT1H, MT1HL1, MT1M, MT1X, MTUS1, MUC2, MX1, MX2, MYBPC1, MYH14, NEBL, NES, NLRP2, NME7, NTRK2, NTS, OASL,
OXA1L, OXTR, PDE4B, PDGFD, PDK4, PDLIM4, PDZD2, PELI1, PFKFB3, PIP, PLAAT3, PLCG2, PLEKHB1, PLIN2, PLIN3, PLK1, PLPP2, PLSCR4, PMP22, PNMA8A, PODXL, POLR2E, POSTN, POU2AF1, PPIF,
PPOX, PROM1, PSAT1, QKI, RAB21, RAB40B, RASSF2, RBP1, RET, RGS13, RNH1, RPS6KA1, RRAD, RRAGC, RTN2, RUBCNL, RUNX3, SASH1, SCGB1D2, SCGB2A1, SCGB2A2, SCUBE2, SDC2, SDCBP, SDF2L1,
SECTM1, SERPINB5, SERPINB9, SERPINF1, SERPINI1, SFRP1, SLC1A1, SLC31A2, SLC38A1, SLC39A14, SLC39A8, SLC43A3, SPIB, SPP1, STAP2, STAT3, STC2, STXBP2, SWAP70, SYNGR2, SYNM, TAC1, TAX1BP1, TCF25, TFF1,
TFF3, TFRC, TGFBR3, THBD, TJP3, TLR4, TMT1A, TNFSF10, TPBG, TPPP3, TRAPPC3, TRPS1, TUBA1A, TUBB2A, TUBB2B, TYMP, UCP2, UGT2B28, VPS35, WIPI1, XK, ZFP36L1
